Cytokine: IL36
Organism: Homo sapiens
Source: CytoSig, expression response to cytokine treatment

Most responsive genes, best first:
- Up: TNFAIP3, NFKBIA, IER3, PTGS2, ATP1B1, SERPINB1, MT2A, TNFAIP2, TNC, PRDM1, FOSL1, NFKB2, ARNTL2, PPIF, MAFF, ERO1A, DUSP1, HBEGF, ELK3, SOCS3, SLC11A2, ETS1, TNIP1, QPCT, MYO1B, LYN, PLAT, MTSS1, PHLDA1, CARHSP1, CSTB, EDN1, NAMPT, IFNGR1, HDAC9, VEGFA, PPP1R15A, G0S2, STK38L, C1R, AKR1B1, ITGA2, WSB1, SMTN, AKIRIN1, N4BP1, XBP1, PTPN12, ALAS1, UGCG, SAT1, UAP1, KLF4, LDHA, CKAP4, TNFRSF12A, TMEM165, PFKFB3, RAC2, STAT5A, PIM1, UGDH, DUSP4, NT5C2, DRAM1, CLDND1, CD82, CASP3, CD47, IL13RA1, SLC39A14, HK2, GPR68, JUNB, IRF7, TSC22D2, COQ10B, ODC1, MPHOSPH6, GTPBP2, MAFG, TICAM1, LPXN, UPP1, ITGAV, PIGA, MSN, CHST11, KIF13B, LBH, NRIP1, CSF1, DNAJB9, FEM1B, CHMP2B, DDIT4, GLRX, BID, NEDD4L, YOD1, LITAF, CHIC2, PELI1, QKI, TRAF4, JMJD6, C1RL, ANKLE2, GSTO1, THBS1, ENTPD7, RAB11FIP1, ARF4, ABL2, TPST1, CANT1, SLC12A7, NRBF2, IL6ST, OSTM1, OXSR1, HIGD1A, GLUL, YPEL5, PNRC1, EHD1, CKS2, RNF11, SMS, LAMA3, NUP58, SCG5, IER2, CD59, YRDC, BTG3, SOWAHC, B2M, SERPINE2, AP1S2, ATP6V1B2, CTSO, PHLDA2, ANXA5, ZDHHC13, NDRG1, STRN3, UBE2D3, CRLF3, FGD6, RIT1, BZW1, FOXN2, TUBB2A, CRISPLD2, NOCT, GBP2, SLC39A8, FAM214B, RNF19B, NXT2, HLA-F, KCTD5, DDA1, GTPBP1, TXNRD1, FERMT2, HSPA13, RASA2, LRRC59, SOX4, KDM7A, RAB8B, FSTL3, SAV1, NFKBIB, MFHAS1, RAB5A, TAF13, TRIB2, GADD45A, INSIG1
- Down: TXNIP, ID3, DST, BEX1, ALDH3A2, BLMH, AHNAK2, PIK3C2B, PLXNA2, WNK1, CYBRD1, ACSL1, NOTCH1, FYCO1, FILIP1L, CBR1, SKP2, IMPDH2, METTL7A, UCP2, F2R, DHCR24, TRIM2, ARHGDIB, ANKH, LFNG, ORAI3, SPTBN1, ZKSCAN1, GPC1, PTPN21, HDAC5, C1orf216, LAMB1, KIAA0319L, TCEAL4, GMNN, PXMP4, JAG2, MCM3, BAG1, MYCBP2, MEN1, AHNAK, TXLNA, XPC, ARMCX2, ITGA3, NOL3, EHD3, MORC4, SLC16A5, XYLT2, GPX3, CELSR2, CRIP2, RNF141, DLK2, GOLGB1, UTRN, KRT10, P3H4, NAT10, TRIT1, TPD52L1, PPL, ELOVL6, DCAKD, GRAMD4, FAM50B, PNPO, CTSV, NDST1, SLC29A1, GAL3ST4, SDC3, FOXO4, ASB13, ALAD, DGKA, NQO1, MTMR10, ECI2, IGFBP4, CNPY4, H6PD, SCD, ADORA2B, ABLIM1, ARL4A, TP53I11, HEBP1, SSH3, PLIN2, MEGF8, PMVK, MN1, PHF3, ARHGEF9, HGH1, PFN2, SSBP3, TAF15, UTP14A, ZMYM3, UNG, BZW2, MAP3K14, GLG1, ACAA2, SLC20A1, SLC25A15, SDHAF3, ZNF629, ZNHIT6, CCDC51, MRC2, TBC1D4, NIPSNAP1, ISOC1, KIF16B, TMEM161A, ERMP1, CTDSPL, SLC35F6, SASH1, PYGB, EXPH5, RAMP1, MCM4, ITM2C, PELP1, DGCR6L, NID1, MYH10, TCEAL1, ARL4D, LRP5, GPD1L, PSAT1, CELSR1, MCM6, SGSM2, BLVRA, CTSH, GAMT, CCDC6, WFS1, THYN1, LIG1, UBTF, MAGEF1, ATRN, HSPB1, ANGEL1, ADD3, GSR, PRSS23, RXRA, RAB40B, FGFR2, ZNF362, ZNF395, G6PC3, ZNF358, FAN1, GSN, KTN1, ABHD6, APEX1, POLH, EXTL2, PRPF19, MSH2, PDGFA, C20orf27, MYLIP, TSPAN4, ABCD3, DCLRE1A, MPP1, RARA, OSGEPL1, NOL6, ATRX, PRAF2, PRPS1, METTL8, TKT, HACD3, HERC2, EHMT2, NPM3, PCYT2, ATP10D, CCDC134, COA4, WDR3, FAM53B, ATP1B3, SCAF11, ARMC7, ZHX3, MCC, IVD, SUOX, MICALL1, EGR1, POLR2A, CDC7, DTX4, GIT1, COL18A1, APOBEC3C, PKD2, CAD, TCFL5, REXO4, MIPEP, ECH1, THNSL1, PCK2, MBOAT7, MGA, ENDOG, LDB1, NXPE3, GOLIM4, CDK4, TSR2, GTF3C1, MTHFD1, PAK1, FTSJ3, ATIC, PFKM, TRIP11, PCYOX1, CHEK2, PARP1, FKBP9, UBAP2L, OXLD1, TIMELESS, ZNF589, DDX42, DDX49, ZSWIM1, LYST, HTATSF1, SART1, MPHOSPH10, NOTCH3, EIF2B1, ARL6IP5, ZNF37A, SLC2A4RG, PLCG1, GCNT1, SETD6, NISCH, GPR157, NFE2L1, PREPL, SEMA5A, NEMF, PMS2P1, SUPT16H, TSEN2, ZSCAN31, NPRL2, SRM, DDB2, SFXN3, TNS1, RWDD2B, NUBP2, PPFIBP1, COA7, ACSL3, NAV2, TRIM24, LAMP1, ZNF329, PSIP1, MAF, TP53BP1, PER3, PALB2, TTLL12, DNMT1, VWA5A, TOP2B, AGFG2, GPRC5A, ITGB5, PTPN13, TELO2, NRSN2, SLC12A6, ZC3H13, ANP32A, HMBS, ETFDH, GATB, ARHGEF12, MOSPD3, TAF1, DEGS1, CHD3, BOLA1, MAVS, GOLGA1, GAS6, PRKX, FAM234B, TCTN3, ALDH5A1